Set: ATF6 KO MOUSE GSE35651 CREEDSID GENE 2661
Species: Mus musculus
Database: Enrichr library TF Perturbations Followed by Expression
Study: GSE35651
Set type: genes differentially expressed after knockdown, knockout, mutation or overexpression of the named gene
Resource: http://www.ncbi.nlm.nih.gov/geo/

Up-regulated or higher (140):
- Ptpro (protein tyrosine phosphatase receptor type O)
- Bcat1 (branched chain aminotransferase 1, cytosolic)
- Tpsb2 (tryptase beta 2)
- E2f4 (E2F transcription factor 4)
- Ms4a10 (membrane-spanning 4-domains, subfamily A, member 10)
- Pcsk9 (proprotein convertase subtilisin/kexin type 9)
- Gabra4 (gamma-aminobutyric acid type A receptor subunit alpha 4)
- Aldh1l2 (aldehyde dehydrogenase 1 family, member L2)
- H1f1 (H1.1 linker histone, cluster member)
- Cxcl14 (C-X-C motif chemokine ligand 14)
- Pola1 (polymerase (DNA directed), alpha 1)
- Lsr (lipolysis stimulated lipoprotein receptor)
- Defa4 (defensin, alpha, 4)
- Pla2g4c (phospholipase A2, group IVC (cytosolic, calcium-independent))
- Adarb2 (adenosine deaminase, RNA-specific, B2)
- Kif18b (kinesin family member 18B)
- Exo1 (exonuclease 1)
- Fmo1 (flavin containing monooxygenase 1)
- Psrc1 (proline/serine-rich coiled-coil 1)
- Hoxd10 (homeobox D10)
- Csn3 (casein kappa)
- Spink4 (serine peptidase inhibitor, Kazal type 4)
- Stra6 (stimulated by retinoic acid gene 6)
- RNA28S5
- A4gnt (alpha-1,4-N-acetylglucosaminyltransferase)
- H3c1 (H3 clustered histone 1)
- Tmem163 (transmembrane protein 163)
- Cdt1 (chromatin licensing and DNA replication factor 1)
- Itln1 (intelectin 1 (galactofuranose binding))
- H2ac15 (H2A clustered histone 15)
- Padi4 (peptidyl arginine deiminase, type IV)
- Pkp1 (plakophilin 1)
- Fxyd2 (FXYD domain-containing ion transport regulator 2)
- Ano1 (anoctamin 1, calcium activated chloride channel)
- Syt10 (synaptotagmin X)
- Dnah8 (dynein, axonemal, heavy chain 8)
- Il13ra2 (interleukin 13 receptor, alpha 2)
- Tnfrsf13c (tumor necrosis factor receptor superfamily, member 13c)
- Lars2 (leucyl-tRNA synthetase, mitochondrial)
- Ighm (immunoglobulin heavy constant mu)
- Grn (granulin)
- Ccr10 (C-C motif chemokine receptor 10)
- Irf4 (interferon regulatory factor 4)
- Stk39 (serine/threonine kinase 39)
- Map4k1 (mitogen-activated protein kinase kinase kinase kinase 1)
- Tk1 (thymidine kinase 1)
- Il5ra (interleukin 5 receptor, alpha)
- Cacna1s (calcium channel, voltage-dependent, L type, alpha 1S subunit)
- Dyrk3 (dual-specificity tyrosine phosphorylation regulated kinase 3)
- Mcm5 (minichromosome maintenance complex component 5)
- Adamts15 (ADAM metallopeptidase with thrombospondin type 1 motif 15)
- Cdo1 (cysteine dioxygenase 1, cytosolic)
- Uhrf1 (ubiquitin-like, containing PHD and RING finger domains, 1)
- Psat1 (phosphoserine aminotransferase 1)
- Tnnt2 (troponin T2, cardiac)
- Kcnj16 (potassium inwardly-rectifying channel, subfamily J, member 16)
- Gjd3 (gap junction protein, delta 3)
- Pla2g2a (phospholipase A2, group IIA (platelets, synovial fluid))
- Gtse1 (G two S phase expressed protein 1)
- Fabp6 (fatty acid binding protein 6)
- Rgs14 (regulator of G-protein signaling 14)
- H2ac4 (H2A clustered histone 4)
- Reg4 (regenerating islet-derived family, member 4)
- Oosp1 (oocyte secreted protein 1)
- E2f8 (E2F transcription factor 8)
- Dtl (denticleless E3 ubiquitin protein ligase)
- Plk1 (polo like kinase 1)
- Ube2c (ubiquitin-conjugating enzyme E2C)
- Stmn1 (stathmin 1)
- Aard (alanine and arginine rich domain containing protein)
- Chac1 (ChaC, cation transport regulator 1)
- Spint2 (serine protease inhibitor, Kunitz type 2)
- Cpa3 (carboxypeptidase A3, mast cell)
- Hpn (hepsin)
- Clps (colipase, pancreatic)
- Cldn10 (claudin 10)
- Scnn1g (sodium channel, nonvoltage-gated 1 gamma)
- Tnfrsf17 (tumor necrosis factor receptor superfamily, member 17)
- Krtap21-1 (keratin associated protein 21-1)
- Tent5c (terminal nucleotidyltransferase 5C)
- Ncapg (non-SMC condensin I complex, subunit G)
- Tg (thyroglobulin)
- Nfe2 (nuclear factor, erythroid derived 2)
- Serinc4 (serine incorporator 4)
- Rgcc (regulator of cell cycle)
- Axin2 (axin 2)
- Lgr5 (leucine rich repeat containing G protein coupled receptor 5)
- Cd79b (CD79B antigen)
- Usp2 (ubiquitin specific peptidase 2)
- Mzb1 (marginal zone B and B1 cell-specific protein 1)
- Rbp2 (retinol binding protein 2, cellular)
- Cma1 (chymase 1, mast cell)
- Hoxd13 (homeobox D13)
- Pthlh (parathyroid hormone-like peptide)
- Trpv6 (transient receptor potential cation channel, subfamily V, member 6)
- Fcer1a (Fc receptor, IgE, high affinity I, alpha polypeptide)
- Dll3 (delta like canonical Notch ligand 3)
- Cenpm (centromere protein M)
- Ahsp (alpha hemoglobin stabilizing protein)
- Ccr3 (C-C motif chemokine receptor 3)
- Cenph (centromere protein H)
- Slpi (secretory leukocyte peptidase inhibitor)
- Cdc42bpg (CDC42 binding protein kinase gamma)
- Tmprss13 (transmembrane protease, serine 13)
- Pdzd9 (PDZ domain containing 9)
- Sult1e1 (sulfotransferase family 1E, member 1)
- Npb (neuropeptide B)
- Krt16 (keratin 16)
- Greb1 (gene regulated by estrogen in breast cancer protein)
- Phgdh (3-phosphoglycerate dehydrogenase)
- Hhip (Hedgehog-interacting protein)
- Prss53 (serine protease 53)
- Cd5l (CD5 antigen-like)
- Lmnb1 (lamin B1)
- Neil3 (nei like 3 (E. coli))
- Pnliprp1 (pancreatic lipase related protein 1)
- Pnliprp2 (pancreatic lipase-related protein 2)
- Mcc (mutated in colorectal cancers)
- Hoxd11 (homeobox D11)
- Grifin (galectin-related inter-fiber protein)
- Slc7a5 (solute carrier family 7 (cationic amino acid transporter, y+ system), member 5)
- Iqgap3 (IQ motif containing GTPase activating protein 3)
- Gsta3 (glutathione S-transferase, alpha 3)
- H2ac13 (H2A clustered histone 13)
- Pou2af1 (POU domain, class 2, associating factor 1)
- Slc34a1 (solute carrier family 34 (sodium phosphate), member 1)
- H1f5 (H1.5 linker histone, cluster member)
- Ccl24 (C-C motif chemokine ligand 24)
- Slc7a11 (solute carrier family 7 (cationic amino acid transporter, y+ system), member 11)
- Fut9 (fucosyltransferase 9)
- Fam162b (family with sequence similarity 162, member B)
- Spta1 (spectrin alpha, erythrocytic 1)
- Casp14 (caspase 14)
- Mex3a (mex3 RNA binding family member A)
- Vps51 (VPS51 GARP complex subunit)
- Gpr83 (G protein-coupled receptor 83)
- Sp5 (trans-acting transcription factor 5)
- Gapt (Grb2-binding adaptor, transmembrane)
- Cd2 (CD2 antigen)
- Sh3rf2 (SH3 domain containing ring finger 2)

Down-regulated or lower (182):
Hs3st4, Galr1, Rln1, Drd5, Shh, Timd4, Dmgdh, Isl2, Cckar, Aanat, Col28a1, Lypd6, Cxcl11, Nol4, Ifng, Spesp1, Klhl40, Cnga2, Gpr6, Htr5a, Unc93a, Dio2, Crtam, Adamtsl2, Fabp1,
Dmp1, Chrna5, Dnajc5g, Lyzl6, Slc51a, Ugt2a1, Actl7a, Hmgcs2, Trim17, Cfap61, Slc10a1, Mybpc3, Ido1, Lhfpl5, Syt6, Ak4, Nkx2-5, Krt71, Nags, Tas1r3, Mpdz, Nts, Gast, Cck, Vsig2,
Strc, Mageb16, Tmsb15a, Reg3g, Ddx43, Prkg2, KRTAP4-4, Mmp3, Cst11, Wfdc5, Scgb2b2, Ms4a5, Tdo2, Nlrp3, Slc38a4, Il6, Spata18, Wfdc12, Slc13a1, Chrdl2, Mtnr1b, Loxhd1, Il11, Nanos3, Clvs2,
Atp1a4, Plet1, Prr5l, Gata4, Isx, Epha7, Eif2b3, Slc22a6, Ftcd, Prap1, Arl14, Areg, Slc47a1, Nos2, Six2, Tex12, Mmp10, Galnt13, Kcnip1, Xcl1, Crhr1, Gabrg2, Psca, Lcn9, Ralyl,
Maml3, Bhmt2, Htr1d, Krt9, Drd2, Msc, Adam18, S100a9, Trex2, Ccdc85a, Cxcl1, Hkdc1, Abca12, Zmat4, Bhmt, Spmap2, Ttc21a, Dhrs9, Il12b, Htr6, Pde11a, Acacb, Lypd3, Usp50, Myom2,
Saxo1, Krt6b, Ubqln3, Grip2, Cxcl9, Vnn1, Grm5, Dpp10, Htr2b, Ppp1r36, Slc10a2, Klk9, Ankk1, Arg2, Trim10, Atf6, Dhtkd1, Fpr1, Sptssb, Gcsam, Tnf, Acot6, Avpr1b, Wsb1, Vstm2a,
Adh4, Ntsr2, Mmp13, Pax7, Myf6, Adamts4, Disp3, Fabp7, Cxcl10, Adamts18, Tff2, Foxg1, St8sia2, Krt75, Myot, Myt1l, Mybph, Wnt5a, Pspn, Tas1r2, Colec10, Fads6, Eppin, Grem1, Ccdc162,
Dnah17, Spp1, Ucn2, Tmem139, Spatc1, Nexn, Padi6
